Gene set: CPC006 SKLU1 6H-phorbol-12-myristate-13-acetate (pma)-10.0
Species: Homo sapiens
Database: Enrichr library LINCS L1000 Chem Pert
Set type: genes differentially expressed after treatment with a drug or compound
Resource: https://clue.io/

Up-regulated or higher (114):
- ABCA5 (ATP binding cassette subfamily A member 5)
- ABCA6 (ATP binding cassette subfamily A member 6)
- ABI2 (abl interactor 2)
- ADAMTS7 (ADAM metallopeptidase with thrombospondin type 1 motif 7)
- ADCYAP1 (adenylate cyclase activating polypeptide 1)
- AGO2 (argonaute RISC catalytic component 2)
- AHNAK (AHNAK nucleoprotein)
- AKR1B1 (aldo-keto reductase family 1 member B)
- ANK1 (ankyrin 1)
- ANKRD17 (ankyrin repeat domain 17)
- AP1M2 (adaptor related protein complex 1 subunit mu 2)
- APOE (apolipoprotein E)
- AQP1 (aquaporin 1 (Colton blood group))
- ARHGAP19 (Rho GTPase activating protein 19)
- ARHGAP22 (Rho GTPase activating protein 22)
- ARHGEF3 (Rho guanine nucleotide exchange factor 3)
- ARID5B (AT-rich interaction domain 5B)
- ARTN (artemin)
- ASMTL (acetylserotonin O-methyltransferase like)
- ATG10 (autophagy related 10)
- ATP1A1 (ATPase Na+/K+ transporting subunit alpha 1)
- ATP2B1 (ATPase plasma membrane Ca2+ transporting 1)
- ATP2C1 (ATPase secretory pathway Ca2+ transporting 1)
- ATXN10 (ataxin 10)
- ATXN2L (ataxin 2 like)
- BBX (BBX high mobility group box domain containing)
- BCKDK (branched chain keto acid dehydrogenase kinase)
- BCL10 (BCL10 immune signaling adaptor)
- BCLAF1 (BCL2 associated transcription factor 1)
- BDH2 (3-hydroxybutyrate dehydrogenase 2)
- BICD2 (BICD cargo adaptor 2)
- BLTP2 (bridge-like lipid transfer protein family member 2)
- C10orf95 (chromosome 10 open reading frame 95)
- C5 (complement C5)
- CACNB2 (calcium voltage-gated channel auxiliary subunit beta 2)
- CALU (calumenin)
- CARMIL1 (capping protein regulator and myosin 1 linker 1)
- CASP1 (caspase 1)
- CCDC15 (coiled-coil domain containing 15)
- CCND1 (cyclin D1)
- CCR9 (C-C motif chemokine receptor 9)
- CD6 (CD6 molecule)
- CD69 (CD69 molecule)
- CDKN2AIP (CDKN2A interacting protein)
- CEP72 (centrosomal protein 72)
- CFH (complement factor H)
- CHD1L (chromodomain helicase DNA binding protein 1 like)
- CLDN7 (claudin 7)
- CLN8 (CLN8 transmembrane ER and ERGIC protein)
- CNMD (chondromodulin)
- COL1A1 (collagen type I alpha 1 chain)
- CSF2RA (colony stimulating factor 2 receptor subunit alpha)
- CTBP2 (C-terminal binding protein 2)
- CTRB2 (chymotrypsinogen B2)
- CYP2R1 (cytochrome P450 family 2 subfamily R member 1)
- DEXI (Dexi homolog)
- DICER1 (dicer 1, ribonuclease III)
- DNAI2 (dynein axonemal intermediate chain 2)
- DPM2 (dolichyl-phosphate mannosyltransferase subunit 2, regulatory)
- DYRK1A (dual specificity tyrosine phosphorylation regulated kinase 1A)
- EHD1 (EH domain containing 1)
- EMC7 (ER membrane protein complex subunit 7)
- EN2 (engrailed homeobox 2)
- EPB41L3 (erythrocyte membrane protein band 4.1 like 3)
- ESR1 (estrogen receptor 1)
- ESYT1 (extended synaptotagmin 1)
- F11R (F11 receptor)
- FAM149B1 (family with sequence similarity 149 member B1)
- FBXL12 (F-box and leucine rich repeat protein 12)
- GABRA3 (gamma-aminobutyric acid type A receptor subunit alpha3)
- GATM (glycine amidinotransferase)
- GINS4 (GINS complex subunit 4)
- GMCL1 (germ cell-less 1, spermatogenesis associated)
- GNPAT (glyceronephosphate O-acyltransferase)
- GSDME (gasdermin E)
- GTF3C2 (general transcription factor IIIC subunit 2)
- HCG4B (HLA complex group 4B)
- HERC6 (HECT and RLD domain containing E3 ubiquitin protein ligase family member 6)
- HLA-C (major histocompatibility complex, class I, C)
- HLF (HLF transcription factor, PAR bZIP family member)
- HOXA11 (homeobox A11)
- IFT81 (intraflagellar transport 81)
- IL4R (interleukin 4 receptor)
- INHBE (inhibin subunit beta E)
- ITGB5 (integrin subunit beta 5)
- KLF3-AS1 (KLF3 antisense RNA 1)
- LGALS8 (galectin 8)
- LILRB3 (leukocyte immunoglobulin like receptor B3)
- ME2 (malic enzyme 2)
- MEST (mesoderm specific transcript)
- NOS3 (nitric oxide synthase 3)
- NOX4 (NADPH oxidase 4)
- NPTN (neuroplastin)
- NUP62 (nucleoporin 62)
- OR2B2 (olfactory receptor family 2 subfamily B member 2)
- PHKB (phosphorylase kinase regulatory subunit beta)
- PNMA2 (PNMA family member 2)
- POLR1C (RNA polymerase I and III subunit C)
- PREPL (prolyl endopeptidase like)
- PRKAG2 (protein kinase AMP-activated non-catalytic subunit gamma 2)
- PSRC1 (proline and serine rich coiled-coil 1)
- PTK2B (protein tyrosine kinase 2 beta)
- RAP1GAP (RAP1 GTPase activating protein)
- REEP5 (receptor accessory protein 5)
- REX1BD (required for excision 1-B domain containing)
- SPAG7 (sperm associated antigen 7)
- TATDN2 (TatD DNase domain containing 2)
- TCF12 (transcription factor 12)
- TFEB (transcription factor EB)
- UTP14A (UTP14A small subunit processome component)
- VAV3 (vav guanine nucleotide exchange factor 3)
- XK (X-linked Kx blood group antigen, Kell and VPS13A binding protein)
- ZNF451 (zinc finger protein 451)
- ZZZ3 (zinc finger ZZ-type containing 3)

Down-regulated or lower (88):
ANKRD13C-DT, ARID4B, LRRC41, P2RY14, ADGRB3, ARHGDIB, CRK, ANKRD27, CTRL, ASTN1, FERMT2, AGPAT4, COX7B, BRD4, CD84, BIN1, DUSP3, NOC2L, COX7A2, PHGDH, ARTN, KHDC4, ID4, NPEPL1, BIRC7,
FEM1B, NR1H2, BTN3A1, STAT5B, ANKRD2, KLHL20, ASB1, WASF3, BIN3, DNMT1, ELOC, CLEC5A, BBLN, DEGS1, GRAMD1C, ELK1, LSR, CHIC2, OXA1L, LOC100170939, COA1, ABCC6, SFRP1, ATG4A, ERG,
REEP4, ACO2, RPA1, DAXX, CCHCR1, RPAP1, GAD2, RREB1, CAPN6, NOSIP, PIK3R3, GMNN, DDR2, CTDP1, GPATCH3, CNOT4, IFT74, ALOX5AP, RBCK1, GFPT1, COPB2, PPWD1, GATA3, DEK, TGFBR2,
HLA-DRA, AGPAT3, ULK2, API5, P2RY2, CNPY2, GPRASP3, LYRM1, PPIE, BCAP29, ADGRE3, ADI1, OXCT1
